Set: CPC013 PC3 6H-BRD-K76236182-10.0
Species: Homo sapiens
Database: Enrichr library LINCS L1000 Chem Pert
Set type: genes differentially expressed after treatment with a drug or compound
Resource: https://clue.io/

Up-regulated or higher (28):
APMAP, EDA, APOBEC3A, SLC5A6, ADAM10, CYP2J2, PTK2B, HNRNPH3, EIF1AX, ZWINT, ZNF148, CLCNKB, TACC2, IL6ST, ADH5, CD40, NPHP4, TLE6, APOE, NOS3, BCL2L10, CBLL1, CYP1A2, GYS1, DIPK2B,
APOBEC3B, ATF1, HUS1

Down-regulated or lower (14):
ACRV1, CHD5, CYP2C9, DAXX, DDX3X, EPB41L1, FHL2, GDI2, HROB, ITGB5, MAPKAPK2, OXCT1, RECK, RPN1
